Gene list: BD-25-SA37_0.1uM
Species: Homo sapiens
Database: Harmonizome dataset NIBR DRUG-seq U2OS MoA Box Gene Expression Profiles
Description: Dose=0.1uM, 2-((5-chloro-2-((2-methoxy-4-morpholin-4-ylphenyl)amino)pyrimidin-4-yl)amino)-N-methylbenzamide, IGF-1R Inhibitors;Focal Adhesion Kinase (FAK) Inhibitors targeting PTK2 (Novartis, 9934347)
Link: https://pubchem.ncbi.nlm.nih.gov/compound/9934347
Set type: drug perturbation
Association: gene-drug perturbation associations by differential expression of gene following drug perturbation
Measurement: gene expression by RNA-seq

Increased expression (3):
- APRT (adenine phosphoribosyltransferase)
- PLIN5 (perilipin 5)
- XKR7 (XK related 7)

Decreased expression (1):
SERPINH1
